# AS1411 aptamer 72 hrs GSE41972 mcf7:425

Organism: Homo sapiens
Source: Enrichr library MCF7 Perturbations from GEO
Set type: genes differentially expressed in MCF7 cells after a perturbation
Resource: http://www.ncbi.nlm.nih.gov/geo/

Up-regulated or higher (229):
ABCA3, ABCA7, ABCC10, ACAP3, ACCS, ACKR4, ADGRE5, AHRR, AMOTL2, AMPD2, ANKRD1, AP2A2, APOLD1, ARHGAP19, ARHGEF18, ARL17B, ARNT2, ARRDC4, ASB13, ATAD3A, ATG2A, ATP6V0E2-AS1, BAP1, BCR, BLM,
BMS1, BTBD1, C1orf216, C2CD5, CACNB3, CASC3, CCN2, CDCA7L, CELSR3, CEP131, CEP170B, CERK, CERS1, CHKB-CPT1B, CHMP7, CHTF18, CLSTN1, CMTR1, CNNM3, COL18A1, COL6A2, COL6A5, CRYBG1, CSK, CSRNP1,
DCDC2, DDAH1, DDHD2, DENND2B, DGKD, DKFZP586I1420, DOCK3, DPY19L3, DROSHA, DVL1, E2F1, EDC4, EFL1, ENO2, EOGT, ERFE, EXT2, FAM169A, FAM228B, FBXO31, FES, FLJ44896, FLJ45482, FLNA, FLNC,
FOCAD, FOSB, FUT1, GAFA3, GBA2, GDF1, GKAP1, GLCE, GLIS2, GMEB2, GNAZ, GTF3C1, HSDL1, HTT, INAVA, INHBE, INPP5E, INPPL1, INTS5, IP6K1, IRF7, JAG2, KAT2A, KIAA0408, KIF26A,
KLHL2, KRT80, LAMB2, LARS2, LINC00624, LMNB2, LOC100129550, LOC100133039, LOC100272216, LOC100287529, LOC100288693, LOC100507186, LOC100507424, LOC102606465, LOC284837, LOC340085, LOC541473, LONP1, LPCAT1, LRFN3, LRRC45, LRRC69, MAN2A2, MAP2, MAP3K4,
MAP7D1, MAP7D2, MAST3, MATCAP2, MBD3, MED24, MICAL1, MIGA2, NAT10, NCEH1, NCR3LG1, NDRG1, NOMO2, NPIPB5, NPLOC4, NXN, PALD1, PAN2, PANK1, PARP12, PC, PCYOX1L, PFKFB3, PFKL, PGGHG,
PHKA1, PIDD1, PIM1, PIP5K1C, PKN1, PKN3, PLEKHG4, PMS2P9, PNMA8A, PNPLA6, POLD1, POMT1, PPL, PPP1R26, PRELID3B, PRKX, PSMD6-AS2, PTPN13, PTPRK, RAB36, RAD54L, RADIL, RECQL4, RETREG3, RNF166,
SACM1L, SAPCD1, SCRN1, SEC16A, SEC24C, SGSH, SHROOM2, SIDT2, SKIC2, SLC12A7, SLC22A15, SLC9A6, SLFNL1, SMCR5, SMG5, SMIM10L2B, SND1, SOX8, SPATA2L, SPECC1L, STARD7, STK36, STRIP1, SUPT5H, TAF5,
TENT4A, THBS3, TIGD2, TMEFF2, TMEM250, TMEM268, TPRG1L, TRIM28, TTC13, TTI1, TTLL12, UNC13B, USP20, USP35, VARS2, WDCP, XK, YTHDF1, ZBED10P, ZBTB42, ZCCHC24, ZMYM1, ZNF263, ZNF266, ZNF282,
ZNF322, ZNF629, ZNF703, ZSCAN29

Down-regulated or lower (371):
XRN2, H2BC7, SRSF4, CDA, AGR2, RLN2, EN1, ALDH3B2, FIP1L1, HDHD5-AS1, ADAM15, SFTA3, SNORD89, ZNF480, PRR14, PTPN12, TOX4, LOC100190986, BSG, GPR160, ATF1, UCP2, DGKA, PPP1CA, OAZ2,
CLIC4, REEP3, WWOX, NUCB1, RBBP9, ZFP36L2, SLC29A1, H2BC6, FBRS, PSME3, F8A1, OMD, LOC644656, INCENP, PLA2G4A, LOC100506266, ZMAT3, C1orf210, ADAT3, PBLD, DNAJC14, ABCD3, ZNF675, LOC283357, KLHL41,
PSMC4, CYP4X1, CLDN3, KIF20A, PRR16, RHOB, DUSP3, NUS1P3, PRPS1, AP1AR, CDK11A, LOC646903, TMEM179B, ARHGDIA, PCBD1, PRCC, AKT1S1, SEC24B-AS1, KLF4, ACTBP9, C4orf36, CTF1, SH3BGRL, SC5D, SIGMAR1,
NME6, CDC37, GON7, LARP1, DNAL1, KLHDC3, MED20, ABRAXAS1, AGR3, ASAH2B, PLEC, ACOT7, LINC00869, FTSJ1, PPP1R11, ACTR2, LOC114224, CDK1, RPEL1, SULT1C4, LINC01278, TPD52L1, NEU1, PRNP, LOC100506819,
HMG20B, MAPRE1, HSF1, PAX9, SUSD4, STAG3L2, CCNE2, POTEKP, TNFRSF10B, GPS1, OGN, P2RX4, ASH1L-AS1, HOXD13, LOC100510649, C11orf71, OTUB1, VAV3, DHRS2, CXCR4, R3HDM4, RAB5C, LOC729088, DUSP1, LINC00115,
UBE2V1, UFM1, CA2, UEVLD, LRRC34, NECTIN2, DNAJB4, RBM22, TMED2, SF3B4, LINC00623, MED21, H4C8, CA5BP1, RNF139-DT, STIP1, ATP6V1A, GM2A, KIFBP, PLTP, BCL2L1, VIPAS39, FOXO3B, POLR2J, NHEJ1,
RAB30-DT, LXN, FHL1, ATP6V1G2, SPRYD4, C1orf174, LOC101927021, APH1A, ANP32E, BLOC1S4, MANEA, ZCCHC4, TIMP3, NEAT1, ELAPOR1, LAPTM4B, FCF1, RHBDD2, TAF13, GTPBP2, WBP11, AP1S3, EMC10, LOC100129917, NFYC-AS1,
MAX, CRABP2, MGP, ID1, MGST1, ZDHHC12, H2BC12L, C6orf62, AP1S1, NOL12, SKP2, GTF2H2, PNRC2, RHOA, SNHG16, ZIC3, NFS1, SGK1, G6PC3, TM9SF4, METTL16, PYCR2, PIP5K1A, CD46, LOC284242,
SFR1, NUP37, CYB5R3, TMX1, GNAT2, LMAN1, ATP23, TMEM267, PKM, TMEM165, TANK, VAMP3, RPAP3, PGRMC1, KRABD4, LL0XNC01-116E7.2, GPX3, ULBP1, KDELR1, MLF2, GET3, HNRNPF, ARL6IP5, ELOVL2, AOX1,
AQP1, ZNRD2-DT, TCEAL8, PATL1, NME4, GNAI2, GPD2, THUMPD3-AS1, PAN3-AS1, GLT8D2, TSPAN7, RALB, CEP20, ARRB2, HOXB9, GFM2, LACTB2, TTN-AS1, DNAJB5, SYPL1, AKIRIN2, LINC01424, CFL2, MRPL42, FYTTD1,
CIP2A, ZBTB45, TMEM185A, SERPINA5, ALG3, SNAP23, LOC100289049, USP3-AS1, VMA22, SLC25A39, UBE2Q2P16, LOC100289026, RAB5A, ID3, AP2M1, CXADR, MFSD2B, CASP2, SUMF2, AGAP2-AS1, DEDD, EDARADD, GSTM4, PRKAB1, PRKCSH,
ST6GALNAC4, SS18, CHP1, GAPDH, BTG2, FKBP1A, PRELID1, CCDC117, AFDN-DT, MAT2A, LINC01087, SOX2, LINC00632, PLD3, TP53, MIR924HG, SYAP1, NECAB1, SMG1P3, TRAM1, MAPK1IP1L, MIR186, GALNT4, CITED2, SRPRA,
YBX3, SRM, FAS, GNA14, SLC71A3P, ABHD11, VEGFA, PRKAG1, LOC100506847, PPIF, LOC729162, RNF115, LRSAM1, ID2, CALU, CEP170P1, TMPO-AS1, CD164, DPM2, MCOLN3, LOC100506831, STAM-DT, MOCS3, TCEAL1, EN2,
GTF2I, ST6GALNAC2, SNHG4, LOC100147773, MORF4, ZFP36, NUP43, CDC42EP1, HSPA8, ACTL6A, RTN4RL2, GLUL, SCOC, NONO, ISCA1, TRAPPC1, RNFT1, ARIH2OS, PLPP3, TMEM230, MTFMT, RRAS, HSF2, SYNC, NXT2,
PDK2, CSNK2B, BABAM2-AS1, RERG, SLC13A4, TROAP, ASF1A, LOC100510546, MPV17, ZNF296, POLR3C, LINC00992, ACAD8, IDH3G, RAB5IF, BMP4, CD99, ZIC5, ASCC1, LOC100129436, BTD

Study: GSE41972
